Organism: Mus musculus
Source: Enrichr library HDSigDB Mouse 2021
Set type: gene signatures collected for Huntington's disease research
Resource: https://www.hdinhd.org/

Genes (220):
Pcca, Slc12a2, Lrrc23, Clic6, Nid2, Fkbp9, Slc2a12, Calml4, Iqcg, Steap4, Fam161a, Foxj1, Lmx1a, Etfa, Tmem184a, Cldn2, Lbp, Cab39l, Rs1, Sntb1, Aqp1, Tc2n, Vwa5b1, Mdfic, Gpx8,
Capsl, Wdr72, Cfap206, Ppp1r3b, Gulp1, Cpn1, Large2, Efhc1, Fam47e, Tmprss11a, Lratd2, Prrg4, Lamp2, Spata18, Dmrt3, Oca2, Pcolce2, Col4a4, Tmem72, Baiap2l1, Esm1, Slc37a2, Ocln, Tspan33, Best3,
Atp11c, Tjp3, Mgst1, Sult1c2, Col17a1, Pla2g5, Prdm16, Bhmt1b, Rab11fip1, Cd55, Otx2, Ccdc170, Smo, Rbm47, Tns4, Tmem237, Dnaaf3, Cfap44, Odad1, Pdgfd, Npr3, Dnai1, Acox2, Prr32, St6galnac2,
Fhad1, Cfap65, Acad8, Dynlrb2, Slc4a2, Lgals3bp, Ubxn10, Rsph4a, Bdkrb1, Acss3, Mmp2, Slc16a8, Prelp, Ttr, Hoatz, Iqub, Perp, Dqx1, Jhy, Ooep, Htr2c, Col8a2, Sh3d19, Wfdc2, Sostdc1,
Drc7, Lamb1, Mospd1, Col8a1, Slc28a3, Loxl4, Csrp2, Slc29a4, Cachd1, Kl, Rab20, Cfap45, Ak7, Eps8l2, Dnali1, Rd3, Bst2, Cimap3, Agbl2, Pdzk1ip1, Tekt1, Erlin2, Scara5, Rsph1, F5,
Slc39a4, Cfap126, Nek5, Enpp2, Epn3, Prlr, Zscan10, Rhod, Mycbpap, Spef2, Ahcyl2, Cfap43, Trpv4, Cldn1, Rrh, Slc16a2, Sulf1, Galm, Dsp, Hfe, Tcn2, Trpm3, Plek2, Sec14l4, Sowahc,
Dsg2, Btnl9, Spag16, Pon1, Krt18, Frem1, Tbc1d9, Ccdc146, Psd2, Smim5, Lhb, Arhgef16, Cox6b2, Nqo1, Sgms2, Ace, Pon3, Mr1, Ccdc24, Ttll6, Acacb, Ttc21a, Ecrg4, Dnai3, Drc10,
Itpripl1, Ggh, Lrriq1, Sema3b, Krt8, Steap1, Abca4, Dnajb13, Slc16a9, Armc3, Fam216b, Ctsc, Llgl2, Kcne2, Crb3, Spint2, Tuba1c, Rdh5, Cltrn, Mmp15, Sptlc3, Mtfr1, Kif9, Col9a3, Wdr86,
Cfap70, Eno4, Cfap52, Crhr2, Slc4a5, Emb, Mlf1, Cdh3, Steap2, Glb1l2, Elovl7, Slc31a1, Kcnj13, Slc16a12, A2m, Rbpms2, Folr1, Dpep1, Crb2, Col4a3

Gene set: Cortex RNA M16 Module (Lightcyan) PMID26900923
Study: PMID:26900923
